# CPC001 HCC515 24H-n-benzylnaltrindole hydrochloride-10.0

Organism: Homo sapiens
Source: Enrichr library LINCS L1000 Chem Pert
Set type: genes differentially expressed after treatment with a drug or compound
Resource: https://clue.io/

Up-regulated or higher (139):
- ABCA1 (ATP binding cassette subfamily A member 1)
- ABI2 (abl interactor 2)
- ABI3BP (ABI family member 3 binding protein)
- ABL1 (ABL proto-oncogene 1, non-receptor tyrosine kinase)
- ACAA2 (acetyl-CoA acyltransferase 2)
- AKR1C2 (aldo-keto reductase family 1 member C2)
- ALG12 (ALG12 alpha-1,6-mannosyltransferase)
- ANKRD12 (ankyrin repeat domain 12)
- ANXA2P1 (annexin A2 pseudogene 1)
- APMAP (adipocyte plasma membrane associated protein)
- APOBEC3B (apolipoprotein B mRNA editing enzyme catalytic subunit 3B)
- ARHGAP12 (Rho GTPase activating protein 12)
- ARHGAP28 (Rho GTPase activating protein 28)
- ARID4B (AT-rich interaction domain 4B)
- ARPP19 (cAMP regulated phosphoprotein 19)
- ARSD (arylsulfatase D)
- ATN1 (atrophin 1)
- ATP11B (ATPase phospholipid transporting 11B (putative))
- ATP2B1 (ATPase plasma membrane Ca2+ transporting 1)
- ATP2C1 (ATPase secretory pathway Ca2+ transporting 1)
- ATXN10 (ataxin 10)
- BATF (basic leucine zipper ATF-like transcription factor)
- BNC2 (basonuclin zinc finger protein 2)
- BTF3P11 (basic transcription factor 3 pseudogene 11)
- C5 (complement C5)
- CA12 (carbonic anhydrase 12)
- CACNA1D (calcium voltage-gated channel subunit alpha1 D)
- CAPG (capping actin protein, gelsolin like)
- CAPN10 (calpain 10)
- CBFA2T2 (CBFA2/RUNX1 partner transcriptional co-repressor 2)
- CBLL1 (Cbl proto-oncogene like 1)
- CCDC144A (coiled-coil domain containing 144A)
- CCND2 (cyclin D2)
- CD6 (CD6 molecule)
- CD81 (CD81 molecule)
- CDC14B (cell division cycle 14B)
- CDH3 (cadherin 3)
- CDHR1 (cadherin related family member 1)
- CDK4 (cyclin dependent kinase 4)
- CEP76 (centrosomal protein 76)
- CFAP45 (cilia and flagella associated protein 45)
- CGREF1 (cell growth regulator with EF-hand domain 1)
- CH25H (cholesterol 25-hydroxylase)
- CHRDL1 (chordin like 1)
- CLASP2 (cytoplasmic linker associated protein 2)
- CLCN7 (Cl-/H+ antiporter 7)
- CLCNKB (chloride voltage-gated channel Kb)
- CLPX (caseinolytic mitochondrial matrix peptidase chaperone subunit X)
- CLTA (clathrin light chain A)
- COL1A1 (collagen type I alpha 1 chain)
- COPS7B (COP9 signalosome subunit 7B)
- COPS8 (COP9 signalosome subunit 8)
- CPD (carboxypeptidase D)
- CROCCP3 (CROCC pseudogene 3)
- CYP1A2 (cytochrome P450 family 1 subfamily A member 2)
- CYP2R1 (cytochrome P450 family 2 subfamily R member 1)
- DBI (diazepam binding inhibitor, acyl-CoA binding protein)
- DDX4 (DEAD-box helicase 4)
- DLGAP4 (DLG associated protein 4)
- DNMT1 (DNA methyltransferase 1)
- DNMT3L (DNA methyltransferase 3 like)
- DSG2 (desmoglein 2)
- DTL (denticleless E3 ubiquitin protein ligase adapter)
- DTNA (dystrobrevin alpha)
- ELP4 (elongator acetyltransferase complex subunit 4)
- ENDOU (endonuclease, poly(U) specific)
- ENPP1 (ectonucleotide pyrophosphatase/phosphodiesterase 1)
- EP300 (EP300 lysine acetyltransferase)
- EP400 (E1A binding protein p400)
- ERLIN1 (ER lipid raft associated 1)
- FBXO24 (F-box protein 24)
- FRS2 (fibroblast growth factor receptor substrate 2)
- FSD1 (fibronectin type III and SPRY domain containing 1)
- GHR (growth hormone receptor)
- GNB5 (G protein subunit beta 5)
- GNG5 (G protein subunit gamma 5)
- H2BC8 (H2B clustered histone 8)
- HAVCR1 (hepatitis A virus cellular receptor 1)
- HLA-DRA (major histocompatibility complex, class II, DR alpha)
- HTR5A (5-hydroxytryptamine receptor 5A)
- HUS1 (HUS1 checkpoint clamp component)
- IDUA (alpha-L-iduronidase)
- IFT122 (intraflagellar transport 122)
- IGF1R (insulin like growth factor 1 receptor)
- IGHM (immunoglobulin heavy constant mu)
- IL16 (interleukin 16)
- ITGA4 (integrin subunit alpha 4)
- ITGB1BP1 (integrin subunit beta 1 binding protein 1)
- KAZN (kazrin, periplakin interacting protein)
- KBTBD11 (kelch repeat and BTB domain containing 11)
- KCNQ2 (potassium voltage-gated channel subfamily Q member 2)
- LEPR (leptin receptor)
- LOX (lysyl oxidase)
- MAP2K3 (mitogen-activated protein kinase kinase 3)
- MAPKBP1 (mitogen-activated protein kinase binding protein 1)
- NAXD (NAD(P)HX dehydratase)
- NEMP1 (nuclear envelope integral membrane protein 1)
- NOTCH1 (notch receptor 1)
- NR0B2 (nuclear receptor subfamily 0 group B member 2)
- NTRK2 (neurotrophic receptor tyrosine kinase 2)
- OAT (ornithine aminotransferase)
- OSBPL7 (oxysterol binding protein like 7)
- OTOF (otoferlin)
- PGM1 (phosphoglucomutase 1)
- PLPBP (pyridoxal phosphate binding protein)
- PLS1 (plastin 1)
- PMAIP1 (phorbol-12-myristate-13-acetate-induced protein 1)
- PNLIPRP2 (pancreatic lipase related protein 2 (gene/pseudogene))
- POLD4 (DNA polymerase delta 4, accessory subunit)
- PPP1R14B (protein phosphatase 1 regulatory inhibitor subunit 14B)
- PPP2R5D (protein phosphatase 2 regulatory subunit B'delta)
- PSORS1C2 (psoriasis susceptibility 1 candidate 2)
- RAD50 (RAD50 double strand break repair protein)
- RFX1 (regulatory factor X1)
- RPAP1 (RNA polymerase II associated protein 1)
- SFRP1 (secreted frizzled related protein 1)
- SMC1A (structural maintenance of chromosomes 1A)
- SNAP25 (synaptosome associated protein 25)
- STK10 (serine/threonine kinase 10)
- TAPBPL (TAP binding protein like)
- TBC1D1 (TBC1 domain family member 1)
- TCP11L1 (t-complex 11 like 1)
- TM4SF1 (transmembrane 4 L six family member 1)
- TRIM13 (tripartite motif containing 13)
- USP6NL (USP6 N-terminal like)
- XK (X-linked Kx blood group antigen, Kell and VPS13A binding protein)
- YME1L1 (YME1 like 1 ATPase)
- ZNF783 (zinc finger protein 783)
- ZNF787 (zinc finger protein 787)
- ZNF79 (zinc finger protein 79)
- ZNHIT1 (zinc finger HIT-type containing 1)
- ZNHIT2 (zinc finger HIT-type containing 2)
- ZNHIT3 (zinc finger HIT-type containing 3)
- ZNHIT6 (zinc finger HIT-type containing 6)
- ZRSR2 (zinc finger CCCH-type, RNA binding motif and serine/arginine rich 2)
- ZSCAN12 (zinc finger and SCAN domain containing 12)
- ZSCAN16 (zinc finger and SCAN domain containing 16)
- ZYX (zyxin)
- ZZEF1 (zinc finger ZZ-type and EF-hand domain containing 1)

Down-regulated or lower (93):
- BCKDK (branched chain keto acid dehydrogenase kinase)
- DHRS2 (dehydrogenase/reductase 2)
- AMH (anti-Mullerian hormone)
- HPCAL4 (hippocalcin like 4)
- IFI44L (interferon induced protein 44 like)
- CEACAM7 (CEA cell adhesion molecule 7)
- LINC00574 (long independently transcribed non-coding RNA 574)
- EGFR (epidermal growth factor receptor)
- CCND2 (cyclin D2)
- NENF (neudesin neurotrophic factor)
- ICMT (isoprenylcysteine carboxyl methyltransferase)
- OXCT1 (3-oxoacid CoA-transferase 1)
- CD47 (CD47 molecule)
- ZNF821 (zinc finger protein 821)
- ARHGAP35 (Rho GTPase activating protein 35)
- RECK (reversion inducing cysteine rich protein with kazal motifs)
- CES3 (carboxylesterase 3)
- HCN2 (hyperpolarization activated cyclic nucleotide gated potassium and sodium channel 2)
- FAM53B (family with sequence similarity 53 member B)
- GRAMD1C (GRAM domain containing 1C)
- GAS2 (growth arrest specific 2)
- CDKL5 (cyclin dependent kinase like 5)
- PIGB (phosphatidylinositol glycan anchor biosynthesis class B)
- COBLL1 (cordon-bleu WH2 repeat protein like 1)
- CADM4 (cell adhesion molecule 4)
- ADCK2 (aarF domain containing kinase 2)
- DNAJC1 (DnaJ heat shock protein family (Hsp40) member C1)
- EID1 (EP300 interacting inhibitor of differentiation 1)
- PDE4DIP (phosphodiesterase 4D interacting protein)
- DCAKD (dephospho-CoA kinase domain containing)
- CASP1 (caspase 1)
- ZNF862 (zinc finger protein 862)
- COL4A6 (collagen type IV alpha 6 chain)
- ERG (ETS transcription factor ERG)
- ATP5MJ (ATP synthase membrane subunit j)
- AKR1C1 (aldo-keto reductase family 1 member C1)
- CD86 (CD86 molecule)
- ASB1 (ankyrin repeat and SOCS box containing 1)
- BTN3A1 (butyrophilin subfamily 3 member A1)
- HROB (homologous recombination factor with OB-fold)
- CALM1 (calmodulin 1)
- ZMIZ1 (zinc finger MIZ-type containing 1)
- B4GALT7 (beta-1,4-galactosyltransferase 7)
- LYRM1 (LYR motif containing 1)
- RPN1 (ribophorin I)
- ARHGEF6 (Rac/Cdc42 guanine nucleotide exchange factor 6)
- CIRBP (cold inducible RNA binding protein)
- ADCY2 (adenylate cyclase 2)
- CTBP2 (C-terminal binding protein 2)
- CD84 (CD84 molecule)
- CDC6 (cell division cycle 6)
- FGF18 (fibroblast growth factor 18)
- ALMS1 (ALMS1 centrosome and basal body associated protein)
- ARPP19 (cAMP regulated phosphoprotein 19)
- TFDP1 (transcription factor Dp-1)
- CDKN1C (cyclin dependent kinase inhibitor 1C)
- ACTB (actin beta)
- AVEN (apoptosis and caspase activation inhibitor)
- FOXJ3 (forkhead box J3)
- ADAM5 (ADAM metallopeptidase domain 5 (pseudogene))
- TACC2 (transforming acidic coiled-coil containing protein 2)
- FERMT2 (FERM domain containing kindlin 2)
- CCNF (cyclin F)
- DUSP3 (dual specificity phosphatase 3)
- CALU (calumenin)
- BACH1 (BTB domain and CNC homolog 1)
- FAM215A (family with sequence similarity 215 member A)
- BABAM2 (BRISC and BRCA1 A complex member 2)
- BAD (BCL2 associated agonist of cell death)
- CCNH (cyclin H)
- ACADL (acyl-CoA dehydrogenase long chain)
- DEGS1 (delta 4-desaturase, sphingolipid 1)
- ADAMTS7 (ADAM metallopeptidase with thrombospondin type 1 motif 7)
- LAGE3 (L antigen family member 3)
- ABCA5 (ATP binding cassette subfamily A member 5)
- AP1M2 (adaptor related protein complex 1 subunit mu 2)
- ATP8B4 (ATPase phospholipid transporting 8B4 (putative))
- ATF4 (activating transcription factor 4)
- CACNA1I (calcium voltage-gated channel subunit alpha1 I)
- GFI1B (growth factor independent 1B transcriptional repressor)
- CBLB (Cbl proto-oncogene B)
- STAT5B (signal transducer and activator of transcription 5B)
- DDX47 (DEAD-box helicase 47)
- NR3C1 (nuclear receptor subfamily 3 group C member 1)
- CDYL (chromodomain Y like)
- GAS7 (growth arrest specific 7)
- ACRV1 (acrosomal vesicle protein 1)
- QTMAN (queuosine-tRNA mannosyltransferase)
- LSR (lipolysis stimulated lipoprotein receptor)
- COL11A2 (collagen type XI alpha 2 chain)
- EPB41L1 (erythrocyte membrane protein band 4.1 like 1)
- TIMM17B (translocase of inner mitochondrial membrane 17B)
- ADAM3A (ADAM metallopeptidase domain 3A (pseudogene))
